Organism: Homo sapiens
Source: Enrichr library RNAseq Automatic GEO Signatures Human
Set type: genes differentially expressed between conditions of a GEO RNA-seq study

Up-regulated or higher (250):
PRPF38B, MT1G, SELPLG, INSIG1, TMEM72, ABCA7, GMFG, GSDMB, MAN2C1, KHNYN, HES6, HLA-DRA, LCP2, DENND4A, TBC1D16, ANXA6, CTD-2132N18.3, CD47, TMC6, WDFY2, TAPBP, CASP1, TCN2, SLC37A4, TANK,
HDAC7, MT2A, PSMC3IP, BCL7C, REX1BD, ARL6IP5, ANXA4, NOL3, CYTH2, APOL3, HLA-DPA1, CSNK1G2, NECAP2, UPF3A, IGFBP7, RFX5, ARHGAP45, STARD10, TNFRSF14, P2RX1, C1orf35, GATD1, CACNA1A, APOBEC3B, JAK2,
TMT1A, HLA-E, GAS6, TTLL3, TMEM14C, SNX16, SGK1, RFLNB, GGT1, PARD6A, GGTLC3, IGHVII-30-43, ATP2A3, ZNF703, BACC1, PARP14, DDX60L, NMI, SNX15, PECAM1, VPS26B, IRF1, SLC15A4, GALT, IL4I1,
DTX3L, CLIC1, WASH5P, TRIM38, HLA-DMA, NFKB2, ABCD2, GPRC5D, TNFRSF12A, PTGER4, NECTIN1, JAK3, ITM2C, PRODH, TP53INP1, RP3-449O17.1, HLA-C, HLA-DQB1, ANKZF1, TCIRG1, PTK2B, MARCHF4, CD82, IMPA2, SLC30A1,
BIRC3, POLR2J3, RCSD1, ATP8B2, KIAA0930, IRGQ, BIN2, KIFC3, NFE2L3, VSTM4, ELF3, ZMIZ2, AHSA2P, SQSTM1, LINC02693, EIF2AK2, CXCR4, HMCES, GPX4, HLA-DRB1, ELK3, MT1X, HMGN5, GABBR1, LENG8,
TEX14, BHLHE40, RNF19B, DALRD3, OPTN, ATG16L2, CYBA, TRAF3IP3, ZNF692, DPYSL2, PBXIP1, STX4, RHOC, ELMO2, GLIPR2, RELB, RTEL1-TNFRSF6B, RP11-38C17.1, APBA2, S1PR2, TSC22D3, HLA-DPB1, CEACAM21, PRKCB, BCL2,
TMTC1, CD74, EPSTI1, SLC39A10, VAV1, NRG2, STS, C5orf63, NREP, STAT2, CIITA, ATP2B4, ENO3, HLA-DRB4, NOG, PSMB8, ELOVL6, ADA, PSMB9, IL10RB, PON1, TSPOAP1, LIME1, ATP8B3, TMSB4X,
ENOSF1, MATCAP1, TAP1, CNTROB, CERK, OAS2, TNS3, HSPA4L, ID2, IL6R, NSUN5P1, CCDC88A, NFKBIE, SCN9A, APOL6, ZC3H12A, CCNE2, DHTKD1, CALM3, DDAH2, INO80E, MT1E, GNG7, MAP3K11, DENND3,
HLA-DMB, MSH5, CARINH, STING1, CNTNAP1, ESYT2, GRK2, PNISR, IFIH1, GNPDA1, ANKRD13D, TTPAL, TMC8, ZMAT1, DNAJC5B, HLA-F, RASSF4, PAQR6, GGT4P, NUCB2, IKBKE, NFATC2, RP11-574K11.31, BTN2A1, EMP3,
PTP4A3, BRI3, LIFR, SYNPO, CNN2, LAIR1, DDX60, ARHGAP33, RAPGEF3, DOK2, HAUS5, AKIP1, LPCAT4, APBB1IP, UBE2L6, PLCG1, GLI3, MVP, IL2RG, BTN2A2, RP11-977G19.10, RP11-325O24.5, HLA-B, SMAD3, RNASEK

Down-regulated or lower (250):
RPS27, MAN2A1, XPNPEP1, RAB30, SLC7A2, TMOD1, TRPM8, SEPHS2, UBE2J1, CHML, EPRS1, NDUFAF4, CCNE1, ETF1, PDK1, PHAX, AKAP12, DDX21, EIF3E, RPL4, MGAT3, FAM241A, ZBTB38, SLCO4A1, CCNB1,
SLC47A1, STK38, ME2, FNBP1, NGLY1, CREM, GEM, EIF5, XK, PDZD8, TUT7, LPIN1, TLCD1, CERKL, AHCTF1, SAPCD2, HMGB3, SLC7A1, CNTN5, PTPN13, SSR1, ITGA4, ITGAL, INMT-MINDY4, RP11-761N21.2,
SRM, LPXN, SAMD9, INPP4A, RHOQ, GTF2IP4, NPM1, CENPF, CCNF, CSDE1, ZNF37A, GALNT2, IRAK1BP1, CREB3L2, IARS1, RP11-572P18.1, EIF3C, FAM47E-STBD1, PAICS, ADD2, TCEA1, CHRNA5, KLHL12, DUXAP9, ANOS1,
TTN, BORA, ERO1A, PLEC, TEX19, MCM5, SLIT1, FMNL2, CKAP2, XPOT, ID1, GARS1, MFSD6, ITGB5, GART, LMAN1, URGCP-MRPS24, RGL1, EIF4B, PALM2AKAP2, SLC7A5, POLR1B, DDI2, CKAP5, PBK,
PYCR1, B4GALT3, CDC42BPA, ADAM9, NAMPT, FOXO3, TOP2B, IPO5, TARS1, ALDH1L2, SLC6A9, PLCL1, CDV3, AARS1, DPY19L1, PLA2G4A, ASNS, SDC2, LMNA, ECI2, BTG2, DEPTOR, RAD21, MTHFD1L, HIPK3,
SEC61A1, PLA2G12A, SLC7A11, UTP20, NRAS, WARS1, NFE2L2, NUP98, QSER1, PABPC4, WDR77, GMFB, TMEM255A, MKX, ARHGEF3, AGL, RGS16, ATF4, PYGB, NRXN3, GALM, CNOT1, MYADML2, PIK3C2A, ESPL1,
MAP3K5, TTLL7, CHMP4B, NUAK1, DST, LGALS17A, SRBD1, SMG1P3, NKD2, LRPPRC, KPNA2, SKA3, SLC38A1, CEP70, CCNG1, SMCHD1, AMIGO3, PPARGC1A, PRKDC, MID1, PPP2R5C, ASPM, PTTG1, CARS1, PLEKHG4B,
KNL1, AL109923.1, CRIM1, GPAT3, GPT2, FKBP11, RUNX1, TASOR2, ZFR, ZNF639, KNSTRN, ARHGEF12, EIF2AK3, DAB2, ANAPC1, SLC35F5, EIF1B, NBEA, NARS1, HSPD1, ENC1, MAPK6, TIPARP, PDIA2, KIF14,
SLC43A2, MACC1, EIF4G2, LMO7, ZDBF2, TET1, MYO5A, BMF, NUCLEOLIN, TENM3, ADARB1, ZNF146, ADAM23, GRIK4, WDR12, SESN2, SSR3, GOLM1, HNRNPLL, ICE1, CANX, AMPD1, TPX2, DLGAP5, KIF2C,
UBALD2, MEF2C, MAN1A1, TAF4B, PARM1, AC002310.11, AKNA, POU2F1, PNRC2, TSEN15, RGS20, NUDT4, RP11-140L24.4, GAS2L3, ANKRD13C, SAMD4A, CCNA2, KDELR2, ATP7A, MAGEC1, SEC24D, NFIA, R3HDM1, ANKRD36BP1, CDCA2

Set: Desensitize Lenalidomide Protecting Ikzfs GSE123660 1
Study: GSE123660
